# AC-93-LT43_1uM

Organism: Homo sapiens
Source: Harmonizome dataset NIBR DRUG-seq U2OS MoA Box Gene Expression Profiles
Set type: drug perturbation
Association: gene-drug perturbation associations by differential expression of gene following drug perturbation
Measurement: gene expression by RNA-seq

Dose=1uM, US11458138, Example 133, LATS inhibitor;Yap pathway activator targeting LATS1, LATS2 (Novartis, 137350911)

Increased expression (16):
MYEOV, TPM1, TAGLN, SEC14L5, C5orf46, KRT18, MYL9, MTHFD1, SNU13, SMIM29, SCD, CD70, TUBB6, NEFL, TLR4, GALR3

Decreased expression (17):
- MT2A (metallothionein 2A)
- DHRS2 (dehydrogenase/reductase 2)
- JPT1 (Jupiter microtubule associated homolog 1)
- RRM2 (ribonucleotide reductase regulatory subunit M2)
- MRPS18C (mitochondrial ribosomal protein S18C)
- KREMEN2 (kringle containing transmembrane protein 2)
- CAVIN1 (caveolae associated protein 1)
- S100A2 (S100 calcium binding protein A2)
- FTL (ferritin light chain)
- MDK (midkine)
- DDAH2 (DDAH family member 2, ADMA-independent)
- COX5B (cytochrome c oxidase subunit 5B)
- CLU (clusterin)
- IL17RA (interleukin 17 receptor A)
- ID3 (inhibitor of DNA binding 3)
- DGKD (diacylglycerol kinase delta)
- PHF19 (PHD finger protein 19)

Link: https://pubchem.ncbi.nlm.nih.gov/compound/137350911
